Set: Gallic acid_hTERT-HPNE
Species: Homo sapiens
Database: Harmonizome dataset Tahoe Therapeutics Tahoe 100M Perturbation Atlas
Description: Gallic acid perturbation in hTERT-HPNE cell line (Tahoe Therapeutics)
Set type: drug perturbation
Association: gene-drug perturbation associations by differential expression of gene following drug perturbation
Measurement: gene expression by RNA-seq

Increased expression (100):
COL6A3, AKAP12, SERPINE1, MAP4K4, MYH9, TIMP1, MYO10, FN1, PALM2AKAP2, ACTG1, SPRED1, DCBLD2, ITGA2, CD44, SMAD3, LAMC1, COL1A1, AHNAK, MSN, POTEF, SPTBN1, ARHGAP21, EEF2, ENO1, WWTR1,
PPFIBP1, SPRED2, LOXL2, RUNX1, MACF1, RPL3, SLC4A7, APP, TLN1, EXT1, PKM, ITGB1, RPL4, PRRC2C, PCBP2, HSPA8, NAMPT, ATP13A3, EIF4B, HAS2, NFE2L1, COL1A2, COL5A3, NIBAN2, HIF1A,
FOXP1, PABPC1, MCL1, MYL6, ADAMTSL1, SEPTIN9, CDK17, MED13L, SFPQ, SAMD4A, PHC2, ANKRD28, FRMD6, HNRNPA1, CTNNB1, SMURF2, FAT1, JAG1, VEGFC, SH3RF1, ARHGAP31, SATB2, NT5E, MYO1B, SEPTIN11,
PTPN1, DNAJC5, HSP90AA1, KLF7, HSP90AB1, NOTCH2, EEF1A1, ARHGAP32, TPM3, KIAA1549L, ANXA5, EIF3A, NR4A3, DSPP, EIF4A1, MT2A, MAPKAPK2, HNRNPU, PRICKLE2, SH3KBP1, MPRIP, TOP2B, ASPH, DYNC1H1, IGF2R

Decreased expression (100):
HSPA5, PRKG1, HMGA2, GAPDH, STC1, ADAMTS6, CXCL8, INHBA, VIM, PAPPA, GBE1, HSP90B1, NDRG1, PITPNC1, HLA-B, OXR1, GREM1, CDH13, MMP1, TPT1, SEMA5A, SGIP1, AFF3, NCKAP5, COL6A2,
ERO1A, KCNMA1, JARID2, TM4SF1, TMSB10, COL8A1, LMAN1, INTS6, BNIP3L, FRMPD4, TMEM158, ROBO2, ABI3BP, TFPI2, MARCKS, ATP1B3, TGFBI, MMP12, SEC24D, SLC8A1, RPL34, ZCCHC7, LIMS1, CEMIP, SERPINE2,
SAMD3, HERC4, ADM, NBEAL1, ITGA1, DNER, MEIS1, MAML3, REV3L, WSB1, PRRX1, EFCAB13, VCL, COL6A1, IER3, HLA-A, ZSWIM6, RABGEF1, PAG1, SLC38A2, ANKRD12, ITPR1, TTC3, TMEM263, SEC31A,
GFPT1, EIF1, CRADD, DDR2, DGKI, TTC23L, TPM4, NGLY1, FNIP1, AP3B1, SPDYA, PDIA3, FGFR1, TLE4, NPTX1, RBMS3, GNAS, ADAMTS12, DLC1, SLIT2, ASAP1, RBPJ, RAB1A, PRELID2, SNX14
